# isopropamide iodide

Organism: Homo sapiens
Source: DSigDB
Evidence: expression signature from Connectivity Map microarrays

Down in HL60 cells (11):
TFAP2A, GUSBP3, GUSBP9, ATM, IFT74, PTGER3, LOC100653061, POLH, COG5, SSX1, ABO

Up in HL60 cells (2):
NPM3 APP

Down in PC3 cells (1):
CTSZ
